# BAZ1B

Organism: Homo sapiens
Source: Enrichr library LINCS L1000 CRISPR KO Consensus Sigs
Set type: genes differentially expressed after knockdown, knockout, mutation or overexpression of the named gene
Resource: https://maayanlab.cloud/sigcom-lincs/#/Download

Up-regulated or higher (244):
ABCG2, ACAT2, ACTN1, ADH5, AGTR1, AKR1C3, ALCAM, ALDOC, ANPEP, AOC1, APMAP, ASF1A, AURKB, AZU1, BAMBI, BANK1, BASP1, BAX, BEX1, BPI, BUB3, CAMP, CCDC92, CCNA2, CCNB1,
CCNB2, CD96, CDC42EP3, CEACAM8, CENPE, CHFR, CKAP2, CKS2, CLC, CLEC11A, COL6A2, COL6A3, CPA3, CRELD2, CRIP1, CSF2RB, CST1, CST3, CST4, CST7, CSTA, CTBP2, CXCL14, CXCL9, CYP4F3,
DCPH1, DCXR, DEFA4, DEFA5, DHCR24, DLGAP5, DNAJC15, EGLN3, EIF5A, ELANE, EMP3, ENO2, ENTPD6, FABP1, FADS1, FADS2, FAM171A1, FASN, FERMT1, FGFR3, FKBP1B, G3BP1, GALC, GAS6, GATA2,
GBE1, GJA1, GLDC, GOLGA8A, GOLGA8H, GPRASP1, GPX2, GPX3, GRIA2, HDAC4, HEPH, HMGB3, HNRNPM, HOOK2, HPGD, HTRA1, HYOU1, ID1, ID3, ID4, IGFBP2, IGFBP4, INA, JCHAIN, KDM3A,
KIF11, KLF5, KLHL9, KPNA3, KRT20, KRT8, L1TD1, LAMP5, LAPTM4B, LBH, LBR, LIN28A, LRP4, LSR, LUC7L3, MARCKS, MAST2, MBNL1, MFAP2, MGAM, MINPP1, MMP8, MS4A3, MT1E, MT1F,
MT1G, MT1H, MT1HL1, MT1X, MXI1, NANOG, NAP1L3, NAT1, NDN, NDNF, NEFH, NELL2, NETO2, NINL, NME4, NTS, NUDT15, NUP50, OLFM4, P4HA1, PANK2, PBX1, PCNA, PCOLCE2, PDE4D,
PDZD8, PEBP1, PFKL, PGAM1, PKM, PLCB4, PLEKHA5, PLIN2, PLK1, PLOD2, POPDC3, PPP3CA, PRG2, PRKACB, PRTN3, PRUNE2, PTH2R, PTX3, PUF60, PWP1, PYGB, QDPR, QPRT, RAB21, RAB2A,
RFNG, RNASE2, ROBO1, RPIA, RRBP1, RSBN1, RUNX3, S100A12, SAP30, SCAND1, SCD, SDF2L1, SELENBP1, SEMA4C, SERPINE2, SERPINF1, SESN1, SFRP1, SLC16A1, SLC25A46, SLC27A3, SLC39A4, SLC47A1, SLC6A15, SLC6A8,
SLCO4C1, SMTN, SNX5, SOCS5, SORD, SPCS3, SPINT2, SREBF1, STEAP1, STOM, STXBP2, TAF5, TBC1D4, TBX3, TCEAL2, TCN1, TDP2, TENT5A, TGFB1I1, TGFBR3, THUMPD1, THY1, TM7SF3, TMEM35A, TMEM50B,
TNFAIP8, TPBG, TPSAB1, TPSB2, TRIM28, TST, TUBB6, TXNDC9, UAP1, UCHL1, USP48, VBP1, VEGFA, WFDC1, WNT5A, WNT5B, WT1, ZCCHC10, ZMYND8

Down-regulated or lower (249):
PRDX1, ZFP36, GATM, TFRC, KLHDC10, CLU, LMO2, ARPC1A, MEF2C, WASL, C2CD2, CDKN1A, ARMCX3, ATP5MF, RGCC, CD55, EXT1, PAPSS2, AZGP1, GDF15, CRK, SPARCL1, YBX3, DLD, ZKSCAN1,
IFRD1, JUNB, TM4SF1, ATF3, SLIT2, SLC1A3, CSF1R, GMFG, ASNS, POMZP3, OAS3, OAS2, PDAP1, IL1RN, KLF6, G0S2, CD36, CD34, SPRR3, ACOT9, F13A1, S100A10, DUSP5, THBS2, DSP,
ELOVL2, CNOT4, RAB11FIP1, FAM3C, S100A8, DUSP1, C3, VTCN1, F12, CDH5, REEP5, CLDN4, IFITM3, GSTK1, ORC5, CA2, LRRC32, ABCA8, IFI44, DCAF10, S100A9, RCAN1, KCNJ8, P4HA2, HERC5,
UBE3C, CD93, TPPP3, FILIP1L, MAP7, CAV2, ISG20, KDELR3, GATA6, ADM, TRRAP, STK39, TRIB3, SPRY1, ABHD11, JMJD6, SGCE, ZNHIT1, CX3CR1, STYXL1, PSMC2, COG5, DUSP2, PROM1, SRPK2,
RRAGD, EMCN, PEX1, EIF4H, PODXL, ASPN, CD44, SPINK1, GALNT12, CD99, CTNNA1, CHRNA9, ANO1, PMM2, CPE, TAGLN2, ALDH1A3, ATP6V1F, FAM110B, COL3A1, HSPB1, TMEM176B, SERPING1, IKBKE, GBP2,
CLDN10, DEPP1, SPINK2, RGS1, C1S, CUX1, ADH1B, SNX10, MX1, VWF, SAT1, TSPAN12, NAMPT, OXTR, IL1B, FUT1, IARS2, MELK, PARP12, EGR2, LPL, CHI3L1, POT1, AKAP9, TFPI,
NDFIP1, EGR1, IFI44L, S100A7, ZNF83, DMTF1, PHLDA2, TBL2, AMDHD2, CD14, RFC2, TNFAIP1, PDE4B, VGLL4, BUD31, ASS1, CD52, GOLT1B, CYB5R2, SMURF1, GEM, KLF2, MCL1, UBE2H, PMPCB,
PSMD10, POLR2J, SMCO4, MET, AGT, SEM1, SSBP1, CXCL2, ZNF277, TNFRSF10B, CFB, CXCL8, ABLIM1, CHMP5, IFIT3, PMAIP1, GNAS, GUCY1A1, EGR3, POSTN, FGG, RNPS1, HSPA1A, KLF4, COPS6,
UBB, LAP3, TCAF1, NES, HOPX, INAVA, ADCK2, MGLL, PLAAT4, CRABP2, FOSB, IER5, MGP, CHI3L2, CYP1B1, SCARB2, MYO6, TTR, USP18, MDH2, RAP1GAP2, AREG, LAMP3, F3, LIF,
RUNX1, UTRN, TAOK3, NUP205, TRIP6, OASL, EMP1, YRDC, GPR37, RASGRP3, EDN1, PUDP, CAST, ZNF394, PLK2, GATAD1, DNAJC2, PPP1R15A, DUS4L, HBEGF, FABP4, PEG10, CCN1, COL5A2
